Hydralazine-280 mg/kg in Water-Rat-Liver-1d
Rattus norvegicus, Enrichr library DrugMatrix

Set type: genes differentially expressed in rat or human cells and tissues after a compound
Resource: https://ntp.niehs.nih.gov/drugmatrix/

Up-regulated or higher (329):
RGD1309362, Wapl, Irf9, Eif2s1, Rbm8a, Pgcka1, Vtn, Fabp7, Emc3, Akap4, Nipsnap1, Cmbl, Oasl, Ddx42, Nrbp2, Ahcy, Akr1c14, Rab5if, Psmc4, Usp33, C5h1orf210, Cisd1, Cavin3, Gstm1, Gsta3, Dusp2,
Zfp354a, Ipo7, Fgf9, Txn1, Tm9sf2, Rdh16, Smpdl3a, Kdelr2, Rps7-ps20, Spp2, Bola1, Diaph1, Hexa, Tbca, Acaa2, Bcap31, Zfand6, Uox, Akr7a3, Stbd1, Atp5f1a, Acat1, Tfrc, Lypla1, Tarbp2,
Grpel1, Pld2, Rps20, Hnrnpm, Acadvl, Auh, Psmd2, Trpm7, Acsm2, Nlgn2, Pex5, Ifit3, Tmed7, Chpt1, Cxcl11, Ufsp2, Rps3a, Tgoln2, Eif5, Mat1a, Cltc, Usp3, Atp5mf, Mdh2, Ankrd13c,
Sv2a, Hmgb1, Rtcb, Hmga2, Tmem256, Faap24, Cops4, Hadhb, Slc22a1, Papss1, Apol9a, Hdip1, Irf7, Ugdh, Ran, Cyp2e1, Churc1, Asgr1, Nupr1, Ehhadh, Glod5, Cyp1a2, Cpt1a, Cyp2c6, Slco2b1,
Rsl1d1, Amfr, Nsun2, Ilk, Comtd1, Igfbp2, Cyp3a18, Pbld1, Timcc, Pck1, Apoa1, Usp18, Psat1, Cyp51, Rsad2, Ifit1, Yars1, Uqcrh, Pnpt1, Oas1k, Cept1, Ndfip1, Alas1, As3mt, Rpl29,
Hrg, RGD1561181, Herpud1, Memo1, Dpyd, Gclm, Eif4a1, Hspe1, Timm10, Akr1a1, Ugt2b15, Yrdc, Tsku, Psme1, RGD1564906, Irak1, Uba2, Sult1e1, Pdia5, Ephx1, Rnf128, Krcc1, Araf, Nptxr, Cyp7a1,
Tmem14c, Scn4a, Hmgcr, Rps8, Mal2, Slc27a2, Aadat, Hspb8, Lipc, Sult1a1, Rps5, Mrpl30, Fmo5, Inhbe, Ubl3, Serpina10, Eci3, Cfi, Banf1, Rpl32, Abcb6, Dusp11, Shfl, Adamts1, Hacl1,
Serpina3n, Luc7l2, Marchf6, Etfb, Mrpl9, Psmb4, Decr1, Fcgrt, Acaa1b, Rps19, Apcs, Rpl10, Cct2, Cdv3l1, Acsl4, Ppcs, Acadl, G0s2, Cdo1, Gck, Hsd17b10, Chmp5, Glul, Cyb5a, Acox1,
Map2k5, Prdx1, Tat, Ndufb10, Psmd3, Slc38a2, Gdi2, Gchfr, Gsr, Icam1, Mmp2, Rps15, Lcat, Rps10, Hp, Mrpl16, Rps6, Asgr2, Eif2s2, Rpl39, Atp1b1, Chrnb3, Gars1, Retreg1, Acadm,
Map4k3, Bri3, Ppp4r3a, Psma1, Msrb1, Sdc2, Ywhag, Cnn3, Cox14, Use1, Pecr, Spag9, Timm10b, Sod1, Adhfe1, Atg12, Nr0b2, Nudt4, Nudt7, Rpl35a, Ube2l6, Zc3h15-ps3, Mbl1, Nqo1, Hspa8,
Crot, Ephx2, Rab11a, Pgrmc1, Stradb, Psmc1, Rbis, Psmd12, Sorbs1, Hif1a, Ifit2, Fetub, Sult2a1, HIAT1, Rps17, Cstb, Fabp1, Psmb3, Cox7b, Rnf139, Stt3b, Akr1d1, Ndufs2, Prps1, Gch1,
Retsat, Rpsa, Rpl12, Lamp2, Adora3, Ppp1cb, Rheb, Aldh6a1, Enc1, Pitrm1, Cdc50a, Timm8a1, Usp14, Psme4, Tmt1a, Fth1, Asxl1, Cars1, Lgals8, Psma2, Os9, UGT1A6, Stmp1, F5, Samd9,
Dapk1, Glyatl2, Atp5f1c, Mfsd2a, Psmb7, Dnaja2, Smad5, Pdcd2, Gsta2, Capn15, Tpt1, Aox1, Ggh, Npm1, Rpl23, Sephs2, Psma5, Rbp1, Osgin1, Mcrip2, Cyp3a23-3a1, Vegfa, Ang, Gclc, Popdc2,
Hsd17b2, Ifrd1, Ppm1a

Down-regulated or lower (271):
Mrfap1, Sec22b, Tmem176a, Cyp2c22, Lman1, Itm2c, Col4a1, Scp2, Serpind1, Grhpr, Nit2, Dnpep, Mpnd, Mvk, C1qc, Ptgr1, Rnls, Fads1, Nr1h3, Rps11, Gda, Enpp2, Pyroxd2, Cxxc5, Itih3,
Fcna, Wbp2, Psma4, Tubb4b, Lrp1, Atp5f1d, HSD3B, Ddx6, Cth, Esd, Ftcd, Alb, Mrps16, Vamp4, Phb2, Adtrp, Rcbtb2, Rdh11, Ibsp, Ccdc47, Nt5e, Psmg1, Hsd17b6, Kank1, Ldhal1,
Ubl4a, Nrep, Pnp, Helz2, Rnf10, Echs1, Rdh7, Wdr83os, Fbxo9, Azgp1, Mrps7, Khk, Maob, Tst, Mgat4b, Lias, Hibadh, Gnmt, Itih4, Stac3, Gmppa, Gc, Acly, Cyp2a2, Dcxr,
Pxmp2, Ldhd, Pgk1, Wfdc2, Ethe1, Pon1, Arap1, Ndufb5, Cyp2f4, Xpo7, C9, Apoa5, Dio1, Ndufs7, Tmem150a, Atp5pb, Tsc22d1, Plbd2, Serp1, Srd5a1, Ndufa3, Snw1, Gnpnat1, Pdia3, Oaf,
Ei24, Kynu, Bkgd, Copa, Mgst1, Cops9, Dpys, Upb1, Acsl1, Perp, Gamt, Tln2, Hmgn1, Plpp3, Cd74, Baat, Ppp1r3c, Adi1, Npc2, Cdc42, Rpl6, Tmub1, Cpq, Ebp, Mpc1,
Slc37a4, Otc, Snx3, Cd302, Ddc, Cyp2c11, Csrp1, Plg, Fmo1, Tmem53, Mrps23, Sparc, Atp5po, Rrp7a, Ldha, Enpp3, Mcee, Abcc6, Nit1, Ssna1, Mrps24, Pacc1, P4hb, Rcl1, SULT1C1,
Taldo1, Ndufb11, Wbp1l, Shmt2, Crym, Acss2, Acox2, Pgam1, Ccz1, RGD1565157, Ndufb8, Dgat2, Tent2, Urah, Abi1, Lhpp, Rarres2, Sumo3, Csad, Ccl6, Gbe1, Serpina3c, Pklr, RT1-Da, Sec11c,
Ctsc, H1f0, Ghdc, Trap1, Dhtkd1, Gucy1b2, Cideb, Sec11a, C18h18orf32, Sdf2l1, Atp5mc3, Selenop, Trnt1, Clu, Dus1l, Copz1, C13h1orf115, Zfp36l1, Slc66a2, Swi5, Uqcrc2, Pigr, Yipf5, Gstt3, Asic3,
Fads2, Adipor2, C4bpa, Naxd, Vkorc1, Aldh3a2, Katnbl1, Tnfrsf9, Pgls, Tmbim6, Nme2, Cpb2, Pmvk, Lage3, Micos10, Ca3, Smpd1, Nsmaf, Pttg1ip, Yipf1, Mtarc1, Mrps5, Hal, Pccb, Secisbp2l,
Slc25a10, G6pc1, Znrf1, Tram1, Pabir1, Apoa2, Cnpy3, Hao2, Kcna2, Cp, St3gal6, Ctsh, Abhd8, Anapc5, Gabarap, Arhgef19, Pgap6, Gckr, Serpina3m, Apoc1, Fasn, Selenof, Vps51, Sdhb, Ctsf,
LOC685548, Orm1, Mif, Vdac2, Ssr2, C4bpb, Ivns1abp, Ceacam9, Nsdhl, Erp29, Hsbp1, Serpini2, Echdc1, Comt, Prelid1, Mtch2, Adh1c, Pfkfb1, S100a16, LOC498277, Napa
